# LJP008 HCC515 24H-I-BET151-10

Organism: Homo sapiens
Source: Enrichr library LINCS L1000 Chem Pert
Set type: genes differentially expressed after treatment with a drug or compound
Resource: https://clue.io/

Up-regulated or higher (116):
IKZF1, H3C10, ARHGAP29, FAM50A, MAP1LC3B, H2BC6, PRAF2, CSTB, H2BC4, AAMDC, H2AC14, WASHC4, DLD, ORMDL2, NPTX2, ME1, TXNIP, CIRBP, GET1, ENPP4, H2BC12L, TM7SF2, SCARB2, TPP1, PECAM1,
RRAGD, TMSB15A, PIK3R3, MYLIP, LRPAP1, SH3BGRL3, NPC2, CYB5R1, BEX1, TSPAN13, EID1, PRR7, TUBB2A, H1-0, MXRA7, PPP3CA, ATP6V0E1, CCDC92, GM2A, NEBL, H2AC6, GSN, TUBA1A, SQSTM1, H1-2,
H2AC8, IFI6, H2BC7, RHOB, CLIC4, UCHL1, ADI1, STXBP1, SERINC1, H2BC21, ARMCX2, CD59, TSPYL5, SGCB, CYFIP2, RHOA, TIMP3, CAV2, H2AC25, NPY, CPNE3, CTSB, H2BC12, MAGED1, COG5,
H4C8, LAMP1, DUSP6, RNF11, DPYSL2, CCNG2, TPD52L1, ALDOC, GPX1, FUCA1, CLGN, PCDH9, ASMTL, ENPP1, QPCT, CAP1, LGMN, DUSP14, TMEM50A, BNIP3L, RABAC1, GSTA4, LAPTM4A, H2AC11, HERC1,
LAMP2, TENT5A, PRKAR1A, PBXIP1, POLD4, GABARAPL2, SAT1, NEU1, H2BC8, DAPK1, H2BC9, H2BC5, CD9, SDCBP, TIPARP, HK1

Down-regulated or lower (185):
DMD JCHAIN UNG XBP1 IGFBP2 IFRD2 P3H2 SUV39H1 C1S DUT FABP1 GBP1 DCK CCL2 MYOF CFI RAB25 TRIM14 DCN DPYD SPC25 SFRP4 COL1A1 BIRC5 KLF4
SLC29A1 LY6E YWHAE NUAK1 RAD51AP1 MGLL FOXM1 C1R NIBAN1 SMAGP IFI16 ZFPM2 RAD51 UCK2 ACOX2 ZNF395 CXCL14 MAD2L1 CCNA2 COL4A1 COL15A1 FGFR3 CILP GINS2 LEF1
MCM2 IGF1 TP53 SLC1A3 NNMT IGLL3P CKS1B ATF1 PAICS RGS2 MELK GBP2 KRT18 SKP2 ARHGDIA HMGA1 PYCR1 FLRT2 MEIS1 PRIM1 IGL IGFBP4 LTF BDH1 ITM2A
RARRES2 FBL FST HOPX CDC6 CALR PLAC8 DEK THBS2 SPINK1 CDC45 PMP22 SPRY2 ANXA1 TFPI2 TOP2A SERPINA1 TFDP1 COL5A2 ECT2 DTL FANCI NMI ADAM12 GINS1
MCM4 IGHM MYC PSMB8 TSPAN8 PSMB9 MDK PLAAT4 VCAN ADH1B POSTN WNT5A GNG11 MCM7 LMNB1 CFB CDT1 ASPN PCLAF IGKV4-1 MCAM IL7R CDK1 CLEC2B HMGB2
IGF1R MCM3 MXRA5 GZMA IGLJ3 MAL C3 IGKV1-5 IGFBP3 TPSB2 FBLN1 MUC16 CENPU PCNA IL17RB USP1 COL5A1 MAPK13 RFC3 CDC25A CDK4 FEN1 TYMS KIF11 PCOLCE
RFC4 LOX FOXF2 MCM10 F3 COL4A2 MCM6 IL1RN TMEM97 TNFRSF11B NR2F1 CDK2 OLFML3 TPSAB1 EFEMP1 RRM2 TRIP13 ASF1B PLK1 FMOD INAVA MTHFD1 ZWINT IL1R1 AK4
RRM1 PTGIS GALNT12 PBK MCM5 ADAMTS1 MTA1 TLCD3A HOXB2 DCTPP1
